Fendrr experiment 26
Mus musculus, LncRNA2Target, expression changes after lncRNA knockdown or overexpression

Genes that go up (82):
Ndrg1, Mroh8, Dcaf10, Ddx23, Tcea1, Arhgef2, BC005561, Cdc6, G3bp2, Gm10369, Vegfb, Nrip1, Cog1, Mettl16, Zfp839, Ptms, Apob, Pms2, Tor2a, Kbtbd4, Sack1g, Fv1, Gtpbp2, Herc2, Scamp4,
Cpne1, Ankhd1, Smc6, Kifc1, Thada, St6galnac6, Rtel1, Gm8050, Rbm26, Rwdd1, Ccne2, Arih2, Smad5, Camsap2, Mvp, Tecpr2, Txndc11, Chrnb4, Utp14b, Mcm3ap, Bfar, Calhm2, Tex19.1, Epg5, Marco,
Slc6a20b, Rasal2, Gspt1, Fabp4, Sort1, Nyap1, Ppp2r3c, Fer1l4, Adamts1, Pcdhb21, Cygb, Minpp1, Gm17227, Prodh, Fzd1, App, Cnp, Bccip, Spata2, Tead1, Gm8362, Snx33, Ino80c, Gm3194, Eif4enif1,
Pptc7, Col5a2, Pet100, Zfp142, Rbms3, Drap1, Acrbp

Genes that go down (53):
Comt, Tfb1m, Igtp, Spmip2, Slc32a1, Camk2n2, Pkp2, Lgi4, Frmd8, Tfrc, Gm2178, Prima1, Btbd2, Rbm14, A730049H05Rik, Tubb4b-ps1, Nphp3, Elp4, Rcn1, Gm10521, Eif4ebp3, Ccdc121, Rce1, Taok2, Il12rb1,
Gm6104, Fancd2os, Strc, Dyrk1a, Arf3, Ppme1, Men1, Rrp8, Pcx, Niban2, Tuba4a, Rbm4, Cbfa2t2, Ccdc116, Acsl3, Ccdc24, Nmral1, Myzap, Txnrd2, Prss57, Cdk14, Ahcyl, Ptbp1, Alkbh5, Gm3029,
Ndufv1, Naa60, Swi5
